ABCC5
Homo sapiens, CM4AI KOLF21J CRISPRi Gene Perturbation Atlas, Harmonizome

Up-regulated genes (217):
AADACL4, ACE2, ACKR2, ADISSP, AGAP2, AJM1, ANO3, APOL4, ARHGAP36, ARHGEF16, ART1, ATOH7, ATOH8, ATP13A5, ATP2B4, ATXN7L3, B4GALNT2, BCL2L15, BPIFA2, BRI3BP, C1orf105, C20orf144, CACNG1, CADM3, CALHM5,
CAMK2A, CBR1, CCDC152, CCDC42, CCDC71L, CCR6, CD34, CD69, CD7, CD8A, CDHR5, CELF6, CEP19, CERS3, CFAP119, CIMAP1B, CIMAP1D, CLEC4G, CNR2, CNTNAP4, COPS7A, CT55, CX3CL1, CXorf65, CYP2E1,
DBF4, DLK1, DMBX1, DMRTB1, DNAJA1, DPPA3, DPRX, DRC5, EEF1AKMT2, EFHD2, ERFL, ERVV-1, EVPL, FABP12, FAM161B, FAM174B, FEZF2, FGD4, FOXJ1, FOXP2, FRK, G3BP1, GATA5, GCH1, GK3,
GPR149, GPRC5D, GZMM, H2BC9, HEATR9, HES2, HORMAD1, HPRT1, HRH4, HSPA1L, IDI2, IER3IP1, IGFL3, IL21R, ITGB7, ITGBL1, IZUMO3, KCNMB1, KCTD19, KDM3B, KIF4B, KNG1, LARP7, LBHD1, LCT,
LDHC, LINC02798, LIPJ, LMO1, LMOD3, LOC107986837, LRRC10B, LRRC32, LY6G6D, LYL1, LYVE1, MARCKSL1, MCCD1, MINDY4B, MSMP, MUSTN1, MYBBP1A, MYH6, NAT1, NAT16, NDUFS3, NECAP1, NOD2, NPIPA8, NPIPB7,
NUTM2D, OAZ3, OOSP1, OR10A2, OTOGL, P2RY6, PABPC1L, PAQR5, PAX4, PCDH8, PCDHA3, PCDHGA11, PCDHGA7, PDF, PEX12, PLD3, PLN, PNPLA1, PPP6R2, PRB1, PRDM12, PRDM16, PRDM6, PRG2, PRSS36,
PRSS51, PSMD4, PTGS2, RAB5IF, RANBP3L, RD3, RESP18, RGPD3, RIOK3, RNF144A, RNF2, RNF40, RUMY3, SAMD8, SCIN, SCRT1, SKOR2, SLC18B1, SLC22A10, SLC22A9, SLC28A2, SLC35D3, SLC37A1, SLC5A1, SLC5A8,
SMCR8, SNX32, SOWAHB, SPAM1, SPATA22, SSPN, SSTR1, STAG2, STAT1, STIL, STING1, STOML3, SUCLG1, TAL2, TBC1D10C, TBX10, TBX18, TDRD9, TECRL, TGM6, THEM5, TMC8, TMEM52B, TMEM86A, TNNI1,
TOPAZ1, TPPP2, TRPC7, TRPM1, TSPO2, TTC34, UGT2B7, UMOD, UTS2, VWA3A, WDR93, XCL1, ZBTB2, ZBTB32, ZC3H12D, ZNF366, ZNF703
